Organism: Homo sapiens
Source: Harmonizome dataset NIBR DRUG-seq U2OS MoA Box Gene Expression Profiles
Set type: drug perturbation
Association: gene-drug perturbation associations by differential expression of gene following drug perturbation
Measurement: gene expression by RNA-seq

Increased expression (40):
RCC1 EIF4EBP1 NNMT ATAD3B TRIB3 TMEM208 PHB2 SYTL3 ARL9 HNRNPA1 BIRC3 BBC3 TIMMDC1 KRT34 MAF1 SQSTM1 SHISA5 ABHD14A-ACY1 RANGAP1 CRTC3 RPL8 SYNGR2 EMILIN2 SLC1A5 RPL29
EIF2S3 IMPDH2 MT2A GNB1L NFKBIE LAYN MT1E YDJC TMEM225B GPX1 NOP16 ENKD1 ZNHIT1 EEF1AKMT4 NAPRT

Decreased expression (113):
FBL, HCFC1R1, PITPNB, ANXA11, ID1, CNFN, ADD1, PHF19, RPL32, FBXO9, ZCCHC17, TPM1, PSMB1, DENND5A, EIF2B3, EXOC3, CYB5B, XRN2, CXCL14, HDAC5, MMS19, LOXL4, NDUFA7, AGPS, HAPLN1,
PDXK, MAGED1, ASIC1, WNT11, ASAP1, TNS3, TMEM37, PRKDC, TMSB4X, CCDC3, KRT75, RRM2, KRT80, CDKN3, RCOR3, TUBB4B, PEPD, P4HA2, STRN4, ZFYVE26, LIN37, FHL2, SEPTIN2, STAT1, FOXS1,
SERPINE1, CALD1, TROAP, TBCD, ANXA6, LCMT1, GPC1, RAB7B, SF3B6, GSN, TMED10, SLC6A4, CDCA4, DIAPH3, USP5, AHCYL1, LMCD1, CLDND1, ERG28, TMEM50B, FRMD5, GLIPR2, KIF20A, DSN1, PIGU,
VPS8, ZDHHC4, CRYAB, ATP5MC1, ZCCHC24, CLDN4, CYCS, L1CAM, UBL4A, HSPA1A, CDK14, UBE2L3, METRNL, SNAP23, SNRNP25, TRMU, L3MBTL2, JPT1, SNRPA1, CCDC167, C22orf39, NDUFS2, ID3, DHFR, CDC42BPA,
FAM81A, COL16A1, CAMK2N1, OSBPL10, ADGRG1, HIKESHI, DHRS2, FDFT1, SCD, CD9, NOP56, NUDT15, PDXDC1

Gene list: AB-21-VE32_0.1uM
Dose=0.1uM, Nvs-SM2, Splicing modulator targeting RNU1-4, SNRPC, RNU1-3, RNU1-2, RNU1-1 (Novartis, 136598218)
Link: https://pubchem.ncbi.nlm.nih.gov/compound/136598218
